Set: 9hr ciprofloxacin
Species: Rattus norvegicus
Database: Enrichr library TG GATES 2020
Set type: genes differentially expressed in rat or human cells and tissues after a compound
Resource: https://toxico.nibiohn.go.jp/english/

Genes (35):
Abcg5, Abcg8, Adora1, Atxn7l1, B3gnt2, Bcor, C18h18orf54, Ccnd1, Crebzf, Ctdspl, Cyp7a1, Dnajb6, Esrrg, Etfbkmt, Gcnt2, Gstt1, Hamp, Insig2, Klf2, Kmt2a, L3hypdh, Mdfic, Nup58, Otub2, Pcnx4,
Pcsk9, Poteml2, Prune1, Retsat, Ubd, Ugt2b1, Upb1, Vps37b, Zfp574, Zfp780b
